CPC009 MCF7 24H-etodolac-10.0
Homo sapiens, Enrichr library LINCS L1000 Chem Pert

Set type: genes differentially expressed after treatment with a drug or compound
Resource: https://clue.io/

Up-regulated or higher (104):
CACNA1I, ABCC8, KCNS3, ZXDB, CDV3, ADCY1, NEMP1, DPF2, NPRL3, NPM1, PPIA, NOP14-AS1, NRG1, INHBE, NOX4, ALG12, NCKAP1, HAVCR1, COPZ1, MAPRE3, ZSCAN18, ARID4B, ZXDC, ZSCAN2, DEFB1,
OTOF, HIC2, PATJ, NPHS1, ZSWIM1, NPR3, KCNA3, SIGLEC8, RPS16, MPP3, PRY, PLPBP, COMMD8, KHDRBS3, CDH3, NTS, UBR7, PRPF40A, CADM4, CLOCK, GNAI3, MAP2K3, AP2S1, ZWINT, NRXN2,
KIAA0894, CEP104, FAM234B, PTPRC, MEAK7, DTNA, LOX, PSORS1C2, ACO2, APEH, LSM14A, TMEM62, PUM3, PRAF2, NPR2, DDAH1, H2BC8, ITGBL1, PRPF18, PPFIBP2, KCNK5, SPICE1, XK, SLC29A1, TMPRSS3,
ZWILCH, LSM12, IQSEC3, AKR1A1, SERPINA6, KAT7, PPP2R5B, HTR3A, IGF1R, AKIRIN2-AS1, RAD50, CCND2, LOC100506469, MLNR, OPRPN, HUNK, PLSCR2, ATP6V0A4, COCH, TAPBPL, SRCAP, KDR, TPI1, ESR1, IFI44L,
CLCNKB, ZSCAN5A, PIGF, KCNJ9

Down-regulated or lower (120):
AASDHPPT, ABCD1, ABCF3, ACO2, ACP5, ADAMTS9, ADRA1D, ADRB2, ADSS2, AGK, AGL, AIRIM, AMZ2, AOX1, APOC4, APOO, ARRB2, ASGR2, ASPM, ATG9A, ATP2C1, ATXN7L1, BARX2, BMP7, C2,
CADM4, CALCRL, CAMK2B, CASP2, CASP3, CBLB, CBLL1, CCHCR1, CCT8, CD7, CD86, CDK2, CEP135, CEP83, CLDN14, CLSTN1, CMAHP, COBLL1, CPSF1, CRY2, CSGALNACT2, CSTF1, CYP3A43, DDX19A, DEDD,
DHX9, DKK3, DNAJC2, DNAJC9, DOCK6, DPT, DSP, EBP, EDNRB, EFCAB14, EGR1, EIF3H, ELK4, EMILIN1, ERCC8, ESRRA, EVX1, FAM120A, FAM163A, FLNA, FLT1, FUT6, GABRE, GABRR2, GATA3,
GP2, GPLD1, HADHB, HCK, HDGFL3, HEXIM1, HGFAC, HIKESHI, HLA-DRA, HLTF, HMG20B, HNRNPH2, HOXA10, HPRT1, HSD17B12, ID2, LINC00588, MAPKBP1, MEF2C, MLN, MNAT1, NALF2, NUP93, OPLAH, PIN1,
PLEKHJ1, PMM2, PRKACA, QTMAN, RAB27A, RAB31, RALGDS, RBM15B, RHOV, SATB1, SPAG7, TGFB2, TIMM17B, TMEM230, TOP2A, TSC22D3, TSPAN6, WASF3, ZNF451, ZNF512B
